Organism: Homo sapiens
Source: Enrichr library L1000 Kinase and GPCR Perturbations
Set type: genes differentially expressed after knockdown, knockout, mutation or overexpression of the named gene
Resource: https://clue.io/

Up-regulated or higher (300):
APOL3, FGF21, CDH20, AFM, FAM174B, GMPPA, GALT, CAPN5, MAP3K12, NEU2, CYLC2, POU6F2, HECTD3, BLK, SOX14, IMPG2, RUNX2, UAP1L1, SYT12, MGAT5, ACAD10, GFER, WDR55, SNCG, PRCP,
LTA, IL33R, SCAPER, CACNB4, ITPR2, MARCKS, CCL16, SYN2, RGS3, PAOX, BET1L, ETV3, SNIP1, RUBCN, KCNA10, FAM131B, ABCA7, TAF9, GPR39, SPR, MEGF6, SULT1A1, SAP30L-AS1, VPS50, GRIN1,
EIF3H, SERPINA4, MARCHF3, SCRG1, APOL5, PPCS, DDR1-DT, GRK1, HLX, ASTN1, DPP8, CUL5, KRT38, PEX10, MMP17, RGR, RABEP2, ZNF273, PRR3, KLK14, PDGFB, EXD3, EXTL1, PLEC, GNAT3,
MCOLN3, OR3A2, SEMA4F, PDE3A, SMARCA2, FOXD2, RPS16, CRYBB2P1, GGT5, CLCN7, GPNMB, ZNF174, NR2F6, ZBTB6, HOXD9, S100A5, DHX34, SOX30, GPR68, SNPH, RFX1, ADAMTSL2, TEAD4, AMBRA1, DEF8,
ADAMTS5, MEPE, CELSR3, RS1, POLR2J4, NADK, C3orf36, PRM2, P2RX7, AKAP3, IL5RA, ORM1, ETV2, MAGEB4, CIB1, ST3GAL5, GAN, LIPE, TPT1P8, SHH, ACTR5, RAB27B, B4GALT7, C1orf35, RPL7A,
BRD4, FAM124B, LZTS1, CBARP, RBM34, MAMLD1, MAP2K5, THRA, PLCD1, PBRM1, LCOR, MASP2, S1PR2, AQR, DUS2, TAS2R16, PRDM11, SLC9A5, SPSB3, CYBC1, OLAH, MAP2, KLHL35, PHF20, ZSCAN9,
CRYGC, LBX1, GPR20, BTNL3, ALG3, ADSL, ALOX12B, MYBBP1A, GFRA2, TRPV1, DLK2, CYRIB, MAGEA11, MOB3B, CCDC33, RIPOR1, DKFZP434A062, KHNYN, AGAP2, UPB1, SNX2, FAM215A, SSX3, MAPKAPK5-AS1, HMGN4,
KCND1, ZNF287, TONSL, PPFIBP2, SCAND2P, ZNRF4, CTDSP2, DUX4L8, HTRA2, MAPK8IP3, KCNG2, SMIM2, NUDT13, LAPTM4A, PHACTR4, NYX, CFHR2, CRCP, PART1, TMED9, GAPDH, IL9, LMCD1, DNAAF8, USP46,
ZSWIM1, KDM4B, DVL2, PPAN, NEUROG3, TM2D1, ZFHX2, P3H1, MSH3, BCAS1, SLC67A2, APOC4, AVIL, CD58, SOAT2, NTN3, XCR1, PAX1, TBC1D29P, HADH, VPS37B, RPS20, HACL2, FXR1, GTF2F1,
COPG1, FARSA, ACAT1, CDK5, SEC14L4, CLTA, KLHL18, AVPI1, MT1G, CAB39L, GBX2, THRAP3, KCNJ5, GALR1, MAG, PDXK, SERPIND1, DGKQ, CCDC22, MED7, TPD52L2, STK10, CACNA1I, TPT1, MYO1C,
SHARPIN, ENTPD2, SLC25A16, S100G, GSTZ1, SP110, DTYMK, CSNK2A1, SLC12A2, CD209, TNKS2, GABARAPL3, MRPL48, SLC2A4, RAB2A, NDUFA10, BCAM, ADRA2B, EPB41L5, GPR17, PFDN6, GPT, INPPL1, SRSF8, CSNK1G1,
EBNA1BP2, TUBG2, TWNK, DDX23, PRPF3, BCAR3, TEX10, GPR25, GAD1, PKD1L1-AS1, PHF24, MAT1A, RBMXL2, HARS2, LTB4R2, ZZEF1, PSME2, USP25, RPL24, AAMDC, MTMR10, ING4, RXRG, SUSD5, HEXA

Down-regulated or lower (300):
SLC75A1 CARD9 KLRK1 TLE2 KRT16 SGK2 PRDM12 C9orf40 USP13 TMEM231 NDUFAF1 GOLGA2P5 ABCB11 TEX13B COA3 WDCP DLEC1 ZFP37 ACYP1 TMEM132A MAST2 YES1 GRAP2 SLC66A3 BRD7
HPGD GFOD3P BLOC1S1 CFAP74 CNOT1 POLR2I CTNNA3 CDKL2 PRLR MBTPS2 BTG4 RIF1 TRIP13 ERCC4 TRMT9B KAT6A DEK KIF2C OSGEP SLC6A5 MADCAM1 FOXJ1 ALPL PFKL MRPL44
ACAD8 DNAI1 GRM8 EPHB2 TCERG1 LDHC SLC9A1 STX2 EIF4G2 CA8 GNAI3 MATCAP2 PRKN SGSH ZNF710 GGPS1 TMEM9B ZKSCAN1 F2RL3 RPA2 A1CF IRAK1 POLR2L PPP2R1A DHRS9
KRT35 SLC7A10 MEX3D TMEM50A JMJD1C ATF5 UBA2 GAST ASTE1 PRR11 TRGV5 NUS1P3 ARL3 STK25 IL3 NHLRC2 DPF1 HAUS2 RHBDD3 IRF3 ADIPOR2 DGKZ OS9 MPP3 HAUS7
PRSS12 ATP5PF H2BC13 BHLHE41 KCNJ14 ZCCHC4 CD3G ANKRD36BP2 KIN YIPF5 ABHD18 TMEM151B EGOT NEDD4L NDUFA7 SNHG20 GRIK1 ITGB3BP HNRNPUL1 FOXO3 ICMT PRMT2 NDST3 MAP1S PCDHGA9
SFI1 CDCA3 ERLIN2 ADCY6 RORA EXOSC5 PRR14 TRRAP UBA6 MTNR1B BIN3-IT1 TMPRSS5 CHD3 LOC100506469 PDE1B ZSCAN12 RRN3P1 SH3YL1 PRODH2 DRC3 HES2 MFGE8 IFNA17 CROCCP2 CORO1C
BABAM1 RAB11FIP3 STUB1 FYB1 TECPR2 HARS1 SNAPC4 ESYT1 PPP1R26 TNNI3K MRE11 PSME3 DERA IPO4 ADRM1 CFAP45 SPART SOCS6 PHLDB1 MS4A2 LAMA2 IFT38 OCLM HMGCR CDC5L
MCM6 PCDHA5 LOC100130331 EPHA5 RAB5B LOC100130741 ABHD10 MTMR9 COXFA4 PCDHA2 HIPK3 ARHGAP45 CDK10 TNFSF12 SUZ12 H2AZ1 THOC1 AK1 TNIP1 HNRNPH1 NDUFB2 SMYD2 PDPR PNLIP GIPR
SPAG9 CCDC181 SLC16A10 USP11 LHFPL6 RUFY3 MGC12488 INPP5E CCDC198 RPL19 NRXN1 SCAMP4 JPT2 TFPI2 NPY2R LRRC23 GNAI2 NFU1 GABPB1-IT1 FAM168B NUP62 HGH1 XKR8 GABRA6 NSD2
RINT1 MRM2 FOXL1 AVL9 ARHGEF5 KDM4D DCHS2 GRIN2C TMOD3 CLEC4M DLX4 PTOV1 IFT56 CHD9 DDB2 TAPBP RGS9 FGF7 RBM15B GRINA RNF8 NRCAM IFT20 MASP1 VSX1
PCDHB3 PSG9 SREK1IP1 CTDP1 ACTMAP RGS16 SLC2A6 PSMD11 CROCC SMAD6 ICE2 SLC26A4 MUC3A MTMR8 GPSM3 KLF15 AGER RPS3 CFTR IL15 RBCK1 RETREG1 MAST4 HIP1 ANKRD26
GTSE1 ZRSR2 PLOD2 CNPY3 C2orf72 VPS4B SERTAD2 PPFIA3 ADPRH ABI2 ZMYM4 SCAMP1 MAML1 PTGER3 NUP160 SPTBN1 WDR77 STAU1 CDK13 CDH17 KRT84 BACE1 RPS29 ASIC2 TBC1D12

Set: OXGR1 knockdown 96h HT29
